Levobupivacaine (hydrochloride)_NCI-H596
Homo sapiens, Harmonizome dataset Tahoe Therapeutics Tahoe 100M Perturbation Atlas

Levobupivacaine (hydrochloride) perturbation in NCI-H596 cell line (Tahoe Therapeutics)

Set type: drug perturbation
Association: gene-drug perturbation associations by differential expression of gene following drug perturbation
Measurement: gene expression by RNA-seq

Increased expression (100):
- NAV2 (neuron navigator 2)
- ROBO1 (roundabout guidance receptor 1)
- UBA6 (ubiquitin like modifier activating enzyme 6)
- MAP1B (microtubule associated protein 1B)
- SOX6 (SRY-box transcription factor 6)
- KPNA4 (karyopherin subunit alpha 4)
- DST (dystonin)
- SNTB1 (syntrophin beta 1)
- HNRNPA2B1 (heterogeneous nuclear ribonucleoprotein A2/B1)
- GLG1 (golgi glycoprotein 1)
- SND1 (staphylococcal nuclease and tudor domain containing 1)
- MTHFD1L (methylenetetrahydrofolate dehydrogenase (NADP+ dependent) 1 like)
- ACBD3 (acyl-CoA binding domain containing 3)
- PDE10A (phosphodiesterase 10A)
- EEF2 (eukaryotic translation elongation factor 2)
- DSCAM (DS cell adhesion molecule)
- PGK1 (phosphoglycerate kinase 1)
- USP3 (ubiquitin specific peptidase 3)
- RBM25 (RNA binding motif protein 25)
- MACF1 (microtubule actin crosslinking factor 1)
- AKAP13 (A-kinase anchoring protein 13)
- MAML3 (mastermind like transcriptional coactivator 3)
- MATR3 (matrin 3)
- MYH9 (myosin heavy chain 9)
- PUM2 (pumilio RNA binding family member 2)
- MED13L (mediator complex subunit 13L)
- HUWE1 (HECT, UBA and WWE domain containing E3 ubiquitin protein ligase 1)
- TAS2R14 (taste 2 receptor member 14)
- FLNB (filamin B)
- NFAT5 (nuclear factor of activated T cells 5)
- NAMPT (nicotinamide phosphoribosyltransferase)
- ENO1 (enolase 1)
- PHLDA1 (pleckstrin homology like domain family A member 1)
- PJA2 (praja ring finger ubiquitin ligase 2)
- MED13 (mediator complex subunit 13)
- KIAA1217 (KIAA1217)
- ATXN1 (ataxin 1)
- FN1 (fibronectin 1)
- GNAS (GNAS complex locus)
- TJP1 (tight junction protein 1)
- HSP90B1 (heat shock protein 90 beta family member 1)
- SEMA3A (semaphorin 3A)
- ITGA2 (integrin subunit alpha 2)
- ACTG1 (actin gamma 1)
- CTNNA1 (catenin alpha 1)
- MAP4K4 (mitogen-activated protein kinase kinase kinase kinase 4)
- IMMP2L (inner mitochondrial membrane peptidase subunit 2)
- MARCHF6 (membrane associated ring-CH-type finger 6)
- DCBLD2 (discoidin, CUB and LCCL domain containing 2)
- VPS13B (vacuolar protein sorting 13 homolog B)
- OGA (O-GlcNAcase)
- ZMYND8 (zinc finger MYND-type containing 8)
- CSDE1 (cold shock domain containing E1)
- AKAP9 (A-kinase anchoring protein 9)
- RPL23 (ribosomal protein L23)
- LOC112694756 (uncharaterized LOC112694756)
- COL6A3 (collagen type VI alpha 3 chain)
- ADGRL2 (adhesion G protein-coupled receptor L2)
- RBM39 (RNA binding motif protein 39)
- SREK1 (splicing regulatory glutamic acid and lysine rich protein 1)
- CCNY (cyclin Y)
- DOCK5 (dedicator of cytokinesis 5)
- RNF213 (ring finger protein 213)
- VCL (vinculin)
- MAGI2 (membrane associated guanylate kinase, WW and PDZ domain containing 2)
- TRIO (trio Rho guanine nucleotide exchange factor)
- TTC3 (tetratricopeptide repeat domain 3)
- LRRFIP1 (LRR binding FLII interacting protein 1)
- FAF1 (Fas associated factor 1)
- ZBTB20 (zinc finger and BTB domain containing 20)
- RACK1 (receptor for activated C kinase 1)
- POLR2A (RNA polymerase II subunit A)
- CALU (calumenin)
- SOD2 (superoxide dismutase 2)
- HELZ (helicase with zinc finger)
- BRAF (B-Raf proto-oncogene, serine/threonine kinase)
- ERC1 (ELKS/RAB6-interacting/CAST family member 1)
- SETD5 (SET domain containing 5)
- DLG1 (discs large MAGUK scaffold protein 1)
- TBC1D22A (TBC1 domain family member 22A)
- BPTF (bromodomain PHD finger transcription factor)
- CARD16 (caspase recruitment domain family member 16)
- APBB2 (amyloid beta precursor protein binding family B member 2)
- WSB1 (WD repeat and SOCS box containing 1)
- EIF5B (eukaryotic translation initiation factor 5B)
- TOP1 (DNA topoisomerase I)
- RPS27A (ribosomal protein S27a)
- CUL3 (cullin 3)
- ZFAND3 (zinc finger AN1-type containing 3)
- BIRC6 (baculoviral IAP repeat containing 6)
- HNRNPC (heterogeneous nuclear ribonucleoprotein C)
- HMGA1 (high mobility group AT-hook 1)
- ANKRD11 (ankyrin repeat domain 11)
- STC1 (stanniocalcin 1)
- RPL12 (ribosomal protein L12)
- RLF (RLF zinc finger)
- PDE8A (phosphodiesterase 8A)
- SPTBN1 (spectrin beta, non-erythrocytic 1)
- PRELID2 (PRELI domain containing 2)
- WASF2 (WASP family member 2)

Decreased expression (100):
- EGFR (epidermal growth factor receptor)
- GBE1 (1,4-alpha-glucan branching enzyme 1)
- GAPDH (glyceraldehyde-3-phosphate dehydrogenase)
- MYO1E (myosin IE)
- GNPDA1 (glucosamine-6-phosphate deaminase 1)
- IGF2 (insulin like growth factor 2)
- RPS3 (ribosomal protein S3)
- SMYD3 (SET and MYND domain containing 3)
- VOPP1 (VOPP1 WW domain binding protein)
- PRKCA (protein kinase C alpha)
- GPRC5A (G protein-coupled receptor class C group 5 member A)
- ANXA2 (annexin A2)
- MCL1 (MCL1 apoptosis regulator, BCL2 family member)
- FTL (ferritin light chain)
- RPLP1 (ribosomal protein lateral stalk subunit P1)
- ASH1L (ASH1 like histone lysine methyltransferase)
- MKLN1 (muskelin 1)
- SBF2 (SET binding factor 2)
- SLC25A37 (solute carrier family 25 member 37)
- ITGB1 (integrin subunit beta 1)
- CD55 (CD55 molecule (Cromer blood group))
- SEMA3C (semaphorin 3C)
- PRRC2C (proline rich coiled-coil 2C)
- RORA (RAR related orphan receptor A)
- TENM3 (teneurin transmembrane protein 3)
- RAB7A (RAB7A, member RAS oncogene family)
- RAB10 (RAB10, member RAS oncogene family)
- YWHAZ (tyrosine 3-monooxygenase/tryptophan 5-monooxygenase activation protein zeta)
- TPD52 (tumor protein D52)
- LDHA (lactate dehydrogenase A)
- NFIA (nuclear factor I A)
- PITPNC1 (phosphatidylinositol transfer protein cytoplasmic 1)
- EIF4A1 (eukaryotic translation initiation factor 4A1)
- HERC4 (HECT and RLD domain containing E3 ubiquitin protein ligase 4)
- PCM1 (pericentriolar material 1)
- AGAP1 (ArfGAP with GTPase domain, ankyrin repeat and PH domain 1)
- RUNX1 (RUNX family transcription factor 1)
- SLTM (SAFB like transcription modulator)
- ARHGAP32 (Rho GTPase activating protein 32)
- MT2A (metallothionein 2A)
- CXCL8 (C-X-C motif chemokine ligand 8)
- RPS8 (ribosomal protein S8)
- P4HB (prolyl 4-hydroxylase subunit beta)
- WNK1 (WNK lysine deficient protein kinase 1)
- RPS29 (ribosomal protein S29)
- FRY (FRY microtubule binding protein)
- KMT2C (lysine methyltransferase 2C)
- KANSL1 (KAT8 regulatory NSL complex subunit 1)
- TAOK1 (TAO kinase 1)
- BAIAP2L1 (BAR/IMD domain containing adaptor protein 2 like 1)
- EIF4G2 (eukaryotic translation initiation factor 4 gamma 2)
- MYO1D (myosin ID)
- RPL5 (ribosomal protein L5)
- NRIP1 (nuclear receptor interacting protein 1)
- IGF2BP2 (insulin like growth factor 2 mRNA binding protein 2)
- WWTR1 (WW domain containing transcription regulator 1)
- ERO1A (endoplasmic reticulum oxidoreductase 1 alpha)
- GPC6 (glypican 6)
- PTMA (prothymosin alpha)
- ARRDC3 (arrestin domain containing 3)
- TMSB10 (thymosin beta 10)
- FHIP1A (FHF complex subunit HOOK interacting protein 1A)
- ZMYM2 (zinc finger MYM-type containing 2)
- P4HA1 (prolyl 4-hydroxylase subunit alpha 1)
- PTPRM (protein tyrosine phosphatase receptor type M)
- ANKRD12 (ankyrin repeat domain 12)
- SAMD4A (sterile alpha motif domain containing 4A)
- SPAG9 (sperm associated antigen 9)
- RPL4 (ribosomal protein L4)
- ARID2 (AT-rich interaction domain 2)
- PLCB1 (phospholipase C beta 1)
- KCMF1 (potassium channel modulatory factor 1)
- PKM (pyruvate kinase M1/2)
- CDH11 (cadherin 11)
- KYNU (kynureninase)
- B2M (beta-2-microglobulin)
- TPT1 (tumor protein, translationally-controlled 1)
- KDM4C (lysine demethylase 4C)
- PATJ (PATJ crumbs cell polarity complex component)
- HLA-B (major histocompatibility complex, class I, B)
- PIAS1 (protein inhibitor of activated STAT 1)
- ROBO2 (roundabout guidance receptor 2)
- RBMX (RNA binding motif protein X-linked)
- RPL31 (ribosomal protein L31)
- IGF1R (insulin like growth factor 1 receptor)
- NIPBL (NIPBL cohesin loading factor)
- SQSTM1 (sequestosome 1)
- TNRC6B (trinucleotide repeat containing adaptor 6B)
- SP100 (SP100 nuclear body protein)
- PPP6R3 (protein phosphatase 6 regulatory subunit 3)
- NGLY1 (N-glycanase 1)
- VIM (vimentin)
- SYNGAP1 (synaptic Ras GTPase activating protein 1)
- NEDD4L (NEDD4 like E3 ubiquitin protein ligase)
- EFNA5 (ephrin A5)
- PLOD2 (procollagen-lysine,2-oxoglutarate 5-dioxygenase 2)
- RAD51B (RAD51 paralog B)
- HIPK2 (homeodomain interacting protein kinase 2)
- INTS6 (integrator complex subunit 6)
- MAP4 (microtubule associated protein 4)
